MKRN1
Homo sapiens, CM4AI KOLF21J CRISPRi Gene Perturbation Atlas, Harmonizome

Up-regulated genes (252):
A1CF ABCA10 ACKR3 ACP7 ACRBP ACTA1 ADAM17 ADAM20 ADGRG3 AKAP14 AP1B1 APOBEC1 AQP7 ARL13A ARL2 ARMC12 ASAH2 ATP6V0A4 ATXN3 AWAT1 BARX2 BDKRB1 BRD2 BTBD6 BTF3
C11orf58 C1QL3 C1QTNF1 C2orf68 CABP4 CACNA1G CBLN3 CC2D2B CCDC27 CCL5 CCN1 CD5 CDK13 CDK3 CEBPA CEP128 CFAP299 CFAP97D2 CHMP1B CHRNA9 CIAPIN1 CNR2 CNTF CNTN5 COA6
CPLX3 CSF1 CTU2 CXCL13 CYP3A43 DAO DERPC DNAH2 DONSON DUSP10 DYDC2 EDRF1 EFCC1 ELMOD1 ENKUR ERMAP EYA4 FAM178B FAM180B FAM240C FBN1 FCGR2A FGF3 FMO1 FNDC1
GABRR2 GAL3ST4 GALR3 GAP43 GC GDA GDF10 GDF9 GDPD5 GH2 GIT2 GJA4 GLRA3 GLRB GMNN GP1BA GPLD1 GPR149 GPR87 GRIN1 GRM2 GSDMA GUCY2F H2BC11 HAPLN2
HAPSTR2 HBB HBG1 HBZ HDGFL2 HHIP HIGD1C HMGXB3 HNF1B HORMAD1 HRH3 HSD3B2 ID3 IFIT2 IFITM1 ITPKA JPT1 JSRP1 KCNC2 KCNE2 KCNJ2 KCNK9 KIAA1210 KIRREL1 KLK1
KLK7 KLLN KRT222 LAMB4 LAMP3 LEKR1 LEP LIFR LILRA6 LIPH LOC124906892 LRP2 LRRC32 LRRC36 LRRC38 LRRC74B LSM3 LY6G5C LYRM4 MAG MAMDC4 MASTL MCM10 MDH1B MFAP5
MLXIPL MNX1 MOB3C MPLKIP MROH8 MRPS28 MYF6 MYH15 MYZAP NFRKB NHLRC4 NIPSNAP3B NOP10 NR4A3 NTRK2 NUDT15 OAS2 OOSP3 OR10A6 OR14A2 OR1F1 OR2A1 OR2A5 OR2A7 OTUD4
P2RY8 PAG1 PCDH20 PCDH8 PCDHA2 PCDHA6 PDE6C PFAS PGPEP1 PHKG2 PLA2G5 PLS3 PMIS2 PNMA6A PRUNE2 PSMA4 PSORS1C1 PTMA PTP4A2 PTPN7 PVALEF REM2 RGPD3 RGPD5 RGPD8
RNF227 RSPH10B RUFY4 SAA4 SCN7A SEL1L2 SERF1A SERPINI2 SH2D6 SIGLEC15 SLC22A14 SLC26A1 SLC37A1 SLC6A17 SLC6A20 SLC9A3 SLITRK2 SNRPD1 SP6 SPACA9 SPATA25 SPEGNB SPOCK2 STAR SUPT20HL1
SUSD2 TACSTD2 TBX15 THOC3 THPO THSD1 TIMP4 TMEM190 TNFRSF13C TOM1L2 TPPP TRIM28 TRIM60 TRPV3 TTC36 UBXN4 UNC45B WDR86 WFDC2 ZHX1 ZMYND19 ZNF221 ZNF667 ZNF726 ZNF750
ZNF829 ZNF831
